Organism: Homo sapiens
Source: Harmonizome dataset LINCS L1000 CMAP Chemical Perturbation Consensus Signatures
Set type: small molecule perturbation
Association: gene-small molecule associations by differential expression of gene following small molecule perturbation
Measurement: gene expression by L1000 assay

Increased expression (271):
PPIE, RHOQ, TRMT1L, FAM149B1, RPP30, METTL22, GULP1, PARG, GTPBP8, MED7, ARMCX6, ABHD10, TMEM106C, DIABLO, TXNDC15, COX11, STAMBP, VIPAS39, ZCCHC4, BEX3, SPATS2, VSIG10, SLC25A16, C1orf50, CKS2,
SEC22A, C10orf88, ZWINT, ELSPBP1, ZNF189, TRAPPC3, ECI1, FBXL4, LPAR1, NSL1, RXYLT1, MED8, SPX, SNAPC5, CSTF2T, APOO, MAP3K7, AKR7A2, BMP2K, ANKMY2, STEEP1, IMPACT, LETMD1, CXCL5, NDUFA9,
PYROXD1, SLC35E3, HERC4, TRAPPC4, GLRX2, TFEC, FAM204A, HSD17B11, SLC38A6, PLEKHA5, BBS10, ASCC1, MRPL52, MED21, E2F6, INTS6, ZMYM1, CRTAM, ORC5, PTTG3P, DECR1, TARBP2, QTMAN, ZFYVE16, ECHS1,
ZNF518A, PRKAG1, GNG11, METTL4, CPEB3, GP5, COPS3, SAXO6, MANEA, MED27, HAX1, DDO, DYNC2LI1, TMEM184C, DHRS7, VPS50, DNAJB14, POLR2G, RABL3, RAD17, ADAM7, PF4V1, SLC25A11, GIN1, ATF2,
CCNH, CLCN5, PSMC3IP, THYN1, ASB8, CHEK2, BTBD7, OGFOD3, ITGB3BP, FARS2, MUL1, MRPS18C, CREBL2, PARN, PPP2R3C, PCCB, DET1, RAB29, MYG1, UPK1A, DTWD1, STAG2, CEP162, RECQL, CXCL6,
PPP3CC, ACTR8, SIM1, CMC2, AGA, TBCCD1, MLX, HHIPL2, DNAJC24, NFU1, LRCH3, COMMD4, COA3, LIPT1, AKAP10, PRPSAP2, XPA, POP5, AURKA, ETFDH, MAGOHB, HSPA1A, ETNK1, DERL2, TOM1L1,
C2CD5, TUBD1, DNAJC15, PSMB10, COQ7, CUZD1, TRIP4, C1orf54, SPAG16, SUCLG1, TMPRSS15, UNC50, TEX30, EPPIN, WDR25, NUP37, CENPQ, GOLPH3L, ERI2, COX7C, CCNB2, ING3, DYNLRB1, BLZF1, CYP7B1,
TMEM267, METTL9, STMN1, ELP4, C2orf42, HPF1, GYG1, SMIM7, HSPBAP1, MAP4K3, UPK3A, ADRA2A, ARG2, PBLD, SPC25, UBXN1, BABAM1, RBM48, RAB40AL, RNF13, ATPAF2, CXCL2, HIBCH, GPN1, PPA2,
BET1, FAM114A2, PARK7, THPO, STX18, NACA2, TACO1, MRPL20, PIMREG, EIF2D, SLC35D2, ATOX1, NFS1, DEFB126, YARS2, SUPT7L, PITX2, SLC16A7, MAGEB3, ZCCHC10, SLC35B1, ZBED8, TSNAX, COX15, MPHOSPH9,
PEX14, PPIH, DHRS7B, CRBN, FHIT, IL1B, STK39, FERRY3, MAP3K8, EFCAB11, TBC1D30, ETAA1, ZIC1, PRKAA2, NDN, DCLRE1A, FSCN2, GALK2, H2AZ1, SLC25A12, SCN3A, LANCL1, CCDC106, ZNF140, NDUFB11,
TEFM, RMI1, PPM1H, PIGK, MANF, STAG3L4, TBC1D19, ATRAID, PFDN5, ENOX2, FAM162A, ORC4, DUT, SLC37A4, TTBK2, SUOX, PKIG, CSTF1, TMEM186, MTNR1A, KRABD4

Decreased expression (172):
FEZ1, YWHAH, PPP1R13L, GSTM2, GPC1, ARL4C, LOXL1, APLP2, RAB3D, SH3BP5, IQGAP1, ZC3H13, DHX9, CBL, HUWE1, TSPO2, CTNNB1, PIK3R5, MYO9B, SYPL1, YBX3, HSPA4, BLTP2, FLNA, TCOF1,
SON, TOMM20, CDC50A, TET3, ZNF550, ALPP, AKAP1, CFAP298, PML, CBX6, EPHB6, SUPT6H, ABTB2, PROP1, YWHAZ, RGCC, POTEKP, CCT8, PLEC, CELSR1, CNTNAP1, SMARCA5, STEAP3, VPS13D, PXN,
TADA2A, FOLR1, AGER, TNFAIP1, POLR1C, PRMT2IP, INHBA, RASA3, PRKACA, IPO7, STAT2, EFCAB14, MRC2, SMARCC1, UBE2H, KTN1, PEA15, KCTD20, AP2B1, ORAI2, LRRC59, P2RX5, GSTM1, CACNB1, PWP2,
RAC2, ZNF395, UBR5, SRSF1, CASR, ZIM2, ZNF665, UBE2G2, NEBL, MICAL3, CPSF7, VASP, TRIM22, ADAM15, PIDD1, FXYD3, SFTPD, SIRPB1, HIPK2, SEC14L2, ALS2CL, VIPR1, FTSJ1, SIRPA, CDKN1A,
MAP7D1, CDR2L, TLN1, GLS2, GH2, RAB3B, SEC14L1, PCSK6, MST1R, LIMD1, HNRNPU, PDIA5, TMOD3, LINC01260, PAQR6, KCNE2, SLC17A4, ERN1, DDX3X, KRT19, LBH, RASGRP3, SLC6A6, GREB1L, INPPL1,
SMU1, GJA1, SERPINE1, RABEP1, SREBF2, MEGF8, SYN1, HIP1, CLIC4, B3GNT3, HLA-B, PTAFR, FBXO41, NFIC, API5, CYP26A1, ZC3H7B, BGN, CWC25, AKAP6, EIF5A, CAV1, FCN3, RUSC2, COL7A1,
GPR12, MYH9, GFI1, SSBP3, PRAMEF11, NOTCH1, CD99, RAPGEF1, GPR132, TRIM25, ISG20L2, CAMK2A, EPPK1, RBM39, DENND1C, GRK2, GABBR2, STAT3, ZYX, EIF4H, JAG2, MATR3

Gene list: SYM-2206
